# meclofenoxate-2546

Organism: Homo sapiens
Source: Harmonizome dataset CMAP Signatures of Differentially Expressed Genes for Small Molecules
Set type: small molecule perturbation
Association: gene-small molecule associations by differential expression of gene following small molecule perturbation
Measurement: gene expression by microarray

Increased expression (97):
CD247 SPRR2B DNAJB5 TCL6 CHRNA4 THBD SAA3P KCNK10 SLC11A1 ARHGAP6 MAP4K1 MECOM XYLB LOC57399 SLC16A4 PHF24 PKP3 RBM12B-AS1 PAX2 TNFRSF25 SMURF1 AASS PPP2R3A MTSS1 SPX
GULP1 RAB26 IL7 TJP3 MBL1P SPDEF GPR135 ALOX12P2 LAMA4 HTR7 ZPR1P1 CCN1 CD6 H2BC15 IFNA21 TESPA1 GABBR2 TOP6BL SPACA1 KCNE2 SMR3B FLJ11292 SYT5 ARHGEF4 ATP6AP2
IGHG1 SIX3 PDE4DIP G3BP1 CD52 CEACAM1 TSKU TSR3 CLEC10A SLC19A3 IL1RN SCN2B PPP1R2C PRM2 CDH6 KCNJ5 RIBC2 SNCG CDC42BPA MTCL2 EN1 ZDHHC8BP CAMP GATM CCKAR
FGFR2 TNS1 HOXD13 TMCC2 IGFBP5 VGLL1 MNMIP1 KIR2DL4 CSHL1 TG LOC1720 FCGR2C ADAM22 TP53TG1 NRG1 CAPN9 LYVE1 RFPL1 TFAP2A CCDC92 TBX6 PPP1R1A

Decreased expression (97):
- BOLA1 (bolA family member 1)
- DHRS7B (dehydrogenase/reductase 7B)
- BPNT2 (3'(2'), 5'-bisphosphate nucleotidase 2)
- ITPRID2 (ITPR interacting domain containing 2)
- ACTR8 (actin related protein 8)
- IKZF5 (IKAROS family zinc finger 5)
- RASA2 (RAS p21 protein activator 2)
- CRYZ (crystallin zeta)
- ZNF432 (zinc finger protein 432)
- ABCA11P (ATP binding cassette subfamily A member 11, pseudogene)
- SCRIB (scribble planar cell polarity protein)
- PTCD2 (pentatricopeptide repeat domain 2)
- EGLN2 (egl-9 family hypoxia inducible factor 2)
- METTL4 (methyltransferase 4, N6-adenosine)
- CCDC47 (coiled-coil domain containing 47)
- PRRG4 (proline rich and Gla domain 4)
- PIEZO1 (piezo type mechanosensitive ion channel component 1 (Er blood group))
- LTB (lymphotoxin beta)
- IFT88 (intraflagellar transport 88)
- TRABD (TraB domain containing)
- C10orf88 (chromosome 10 open reading frame 88)
- KIF23 (kinesin family member 23)
- HAUS6 (HAUS augmin like complex subunit 6)
- P2RX4 (purinergic receptor P2X 4)
- LRRC42 (leucine rich repeat containing 42)
- NUDT6 (nudix hydrolase 6)
- TOGARAM1 (TOG array regulator of axonemal microtubules 1)
- USP5 (ubiquitin specific peptidase 5)
- H2BC21 (H2B clustered histone 21)
- ARID3B (AT-rich interaction domain 3B)
- PHYH (phytanoyl-CoA 2-hydroxylase)
- QTRT1 (queuine tRNA-ribosyltransferase catalytic subunit 1)
- GPALPP1 (GPALPP motifs containing 1)
- ZNF623 (zinc finger protein 623)
- GRAMD1B (GRAM domain containing 1B)
- CHST10 (carbohydrate sulfotransferase 10)
- SUOX (sulfite oxidase)
- TNKS2 (tankyrase 2)
- DNAJC17 (DnaJ heat shock protein family (Hsp40) member C17)
- POLR3D (RNA polymerase III subunit D)
- GUSBP3 (GUSB pseudogene 3)
- UEVLD (UEV and lactate/malate dehyrogenase domains)
- NRAS (NRAS proto-oncogene, GTPase)
- CLDN15 (claudin 15)
- GPHN (gephyrin)
- DHX40 (DEAH-box helicase 40)
- HERC5 (HECT and RLD domain containing E3 ubiquitin protein ligase 5)
- LY6E (lymphocyte antigen 6 family member E)
- SENP2 (SUMO specific peptidase 2)
- TMEM115 (transmembrane protein 115)
- THAP1 (THAP domain containing 1)
- RBL1 (RB transcriptional corepressor like 1)
- ZFP30 (ZFP30 zinc finger protein)
- ABCC4 (ATP binding cassette subfamily C member 4 (PEL blood group))
- COA7 (cytochrome c oxidase assembly factor 7)
- PXMP4 (peroxisomal membrane protein 4)
- ADPRM (ADP-ribose/CDP-alcohol diphosphatase, manganese dependent)
- GATAD2A (GATA zinc finger domain containing 2A)
- SLC26A2 (solute carrier family 26 member 2)
- ABCC5 (ATP binding cassette subfamily C member 5)
- SP140L (SP140 like nuclear body protein)
- PKN1 (protein kinase N1)
- ZBTB48 (zinc finger and BTB domain containing 48)
- PLA2G12A (phospholipase A2 group XIIA)
- E2F8 (E2F transcription factor 8)
- ARF5 (ARF GTPase 5)
- TRIM68 (tripartite motif containing 68)
- MAVS (mitochondrial antiviral signaling protein)
- BCORL1 (BCL6 corepressor like 1)
- ZNF141 (zinc finger protein 141)
- ERN2 (endoplasmic reticulum to nucleus signaling 2)
- ARHGAP12 (Rho GTPase activating protein 12)
- PLEKHA2 (pleckstrin homology domain containing A2)
- FMNL1 (formin like 1)
- CWF19L1 (CWF19 like cell cycle control factor 1)
- HRAS (HRas proto-oncogene, GTPase)
- SOAT1 (sterol O-acyltransferase 1)
- PDGFC (platelet derived growth factor C)
- ANKS1A (ankyrin repeat and sterile alpha motif domain containing 1A)
- PJA1 (praja ring finger ubiquitin ligase 1)
- AAAS (aladin WD repeat nucleoporin)
- PPAN (peter pan homolog)
- CHEK2 (checkpoint kinase 2)
- CBL (Cbl proto-oncogene)
- AGO3 (argonaute RISC catalytic component 3)
- ZNF468 (zinc finger protein 468)
- ST3GAL5 (ST3 beta-galactoside alpha-2,3-sialyltransferase 5)
- SLC27A5 (solute carrier family 27 member 5)
- RINT1 (RAD50 interactor 1)
- BBC3 (BCL2 binding component 3)
- STX4 (syntaxin 4)
- MCRS1 (microspherule protein 1)
- CDC37L1 (cell division cycle 37 like 1, HSP90 cochaperone)
- ZNF230 (zinc finger protein 230)
- MORC3 (MORC family CW-type zinc finger 3)
- ZNF227 (zinc finger protein 227)
- DENND4A (DENN domain containing 4A)
